# CPC004 VCAP 6H-danazol-10.0

Organism: Homo sapiens
Source: Enrichr library LINCS L1000 Chem Pert
Set type: genes differentially expressed after treatment with a drug or compound
Resource: https://clue.io/

Up-regulated or higher (97):
AAGAB, ABL1, ACSBG1, ADCYAP1, ADH5, AHSP, AMDHD2, ANP32A, APOBR, APOE, ARFIP1, ARG2, ARHGAP25, ARHGAP28, ARHGAP35, ARID1A, ARID5B, ASMT, ATF7IP, ATP11B, ATP5MG, BABAM2, BAZ2A, BBX, BCAP29,
BCAT1, BEST2, BNIP3L, BTG3, C2, C5, CA12, CALM1, CASP10, CASP6, CCDC144A, CCDC47, CD6, CD84, CFH, CLEC4M, CTSS, CYTH1, DAP, DCTN5, DCUN1D4, DDIT4, DHRS2, DIMT1, DNAJC4,
DYNLL1, EEF1D, ERG, EZH1, FAM168B, FAM222B, FBN1, FERMT2, FMO5, FRZB, FZD1, GABBR1, GAR1, GPR161, GSTZ1, GYPA, H2AZ1, HEXA, HLA-F-AS1, HNRNPDL, ICAM1, IFNA2, IQGAP1, JPT2, LYRM1,
MBOAT7, MNAT1, MYOZ2, NCK2, NMT1, NUDT9, PAK6, PLS1, PPARG, PRB1, PSMD9, PTK2B, PTPN12, RETREG2, REX1BD, SIRT3, TIPARP, TRAPPC6A, UBE2J1, USP14, UTP25, WASHC4

Down-regulated or lower (115):
- ABHD6 (abhydrolase domain containing 6, acylglycerol lipase)
- ACOX1 (acyl-CoA oxidase 1)
- ADM (adrenomedullin)
- AKT1 (AKT serine/threonine kinase 1)
- ANGPTL4 (angiopoietin like 4)
- ANK2 (ankyrin 2)
- AP1S1 (adaptor related protein complex 1 subunit sigma 1)
- APOOL (apolipoprotein O like)
- ARSD (arylsulfatase D)
- ATXN10 (ataxin 10)
- AURKA (aurora kinase A)
- B4GALT7 (beta-1,4-galactosyltransferase 7)
- BNC2 (basonuclin zinc finger protein 2)
- C6orf62 (chromosome 6 open reading frame 62)
- CABIN1 (calcineurin binding protein 1)
- CAPN2 (calpain 2)
- CARD8 (caspase recruitment domain family member 8)
- CCT8 (chaperonin containing TCP1 subunit 8)
- CDK17 (cyclin dependent kinase 17)
- CDKN2D (cyclin dependent kinase inhibitor 2D)
- CES1 (carboxylesterase 1)
- CLK4 (CDC like kinase 4)
- CNPPD1 (cyclin Pas1/PHO80 domain containing 1)
- COCH (cochlin)
- COL4A6 (collagen type IV alpha 6 chain)
- COPS7B (COP9 signalosome subunit 7B)
- COPS8 (COP9 signalosome subunit 8)
- CPNE6 (copine 6)
- CPOX (coproporphyrinogen oxidase)
- CTTN (cortactin)
- DENR (density regulated re-initiation and release factor)
- DPP6 (dipeptidyl peptidase like 6)
- DPT (dermatopontin)
- DTNA (dystrobrevin alpha)
- DVL1 (dishevelled segment polarity protein 1)
- DYRK2 (dual specificity tyrosine phosphorylation regulated kinase 2)
- EID1 (EP300 interacting inhibitor of differentiation 1)
- EIF1 (eukaryotic translation initiation factor 1)
- EMC6 (ER membrane protein complex subunit 6)
- ENTPD4 (ectonucleoside triphosphate diphosphohydrolase 4)
- EPS8L2 (EPS8 signaling adaptor L2)
- ERGIC3 (ERGIC and golgi 3)
- FKBP4 (FKBP prolyl isomerase 4)
- FLI1 (Fli-1 proto-oncogene, ETS transcription factor)
- FOLR3 (folate receptor gamma)
- FXYD7 (FXYD domain containing ion transport regulator 7)
- GABRE (gamma-aminobutyric acid type A receptor subunit epsilon)
- GFPT1 (glutamine--fructose-6-phosphate transaminase 1)
- GM2A (ganglioside GM2 activator)
- HAO2 (hydroxyacid oxidase 2)
- HTR2C (5-hydroxytryptamine receptor 2C)
- HTR3A (5-hydroxytryptamine receptor 3A)
- IFRD1 (interferon related developmental regulator 1)
- IL1R1 (interleukin 1 receptor type 1)
- ITGBL1 (integrin subunit beta like 1)
- KANSL1L (KAT8 regulatory NSL complex subunit 1 like)
- LEPR (leptin receptor)
- LHX1 (LIM homeobox 1)
- LHX2 (LIM homeobox 2)
- LOC644450
- MAB21L4 (mab-21 like 4)
- MAGI1 (membrane associated guanylate kinase, WW and PDZ domain containing 1)
- MAPRE3 (microtubule associated protein RP/EB family member 3)
- MTERF3 (mitochondrial transcription termination factor 3)
- NOP14-AS1 (NOP14 antisense RNA 1)
- NPAS2 (neuronal PAS domain protein 2)
- NPEPL1 (aminopeptidase like 1)
- NPHP4 (nephrocystin 4)
- NPR2 (natriuretic peptide receptor 2)
- NR4A2 (nuclear receptor subfamily 4 group A member 2)
- NR4A3 (nuclear receptor subfamily 4 group A member 3)
- NRAS (NRAS proto-oncogene, GTPase)
- NUP133 (nucleoporin 133)
- PATJ (PATJ crumbs cell polarity complex component)
- PHC1 (polyhomeotic homolog 1)
- PKLR (pyruvate kinase L/R)
- PLEKHH3 (pleckstrin homology, MyTH4 and FERM domain containing H3)
- POU3F2 (POU class 3 homeobox 2)
- POU5F1P4 (POU class 5 homeobox 1 pseudogene 4)
- PPP1CA (protein phosphatase 1 catalytic subunit alpha)
- PRAMEF12 (PRAME family member 12)
- PRKACA (protein kinase cAMP-activated catalytic subunit alpha)
- PRKACB (protein kinase cAMP-activated catalytic subunit beta)
- PRR14 (proline rich 14)
- PSMG1 (proteasome assembly chaperone 1)
- RAI14 (retinoic acid induced 14)
- RBM6 (RNA binding motif protein 6)
- REEP4 (receptor accessory protein 4)
- REEP5 (receptor accessory protein 5)
- RPA1 (replication protein A1)
- RPAIN (RPA interacting protein)
- RPN2 (ribophorin II)
- RREB1 (ras responsive element binding protein 1)
- SKIC2 (SKI2 subunit of superkiller complex)
- SMNDC1 (survival motor neuron domain containing 1)
- SND1-IT1 (SND1 intronic transcript 1)
- SPTAN1 (spectrin alpha, non-erythrocytic 1)
- SYNRG (synergin gamma)
- TAF6 (TATA-box binding protein associated factor 6)
- TCEA2 (transcription elongation factor A2)
- TEAD3 (TEA domain transcription factor 3)
- TGM1 (transglutaminase 1)
- TIMM9 (translocase of inner mitochondrial membrane 9)
- TMEM97 (transmembrane protein 97)
- TNIP1 (TNFAIP3 interacting protein 1)
- TSLIG2 (tRNA splicing ligase complex subunit 2)
- UBE3C (ubiquitin protein ligase E3C)
- VARS1 (valyl-tRNA synthetase 1)
- WNT7A (Wnt family member 7A)
- WSB2 (WD repeat and SOCS box containing 2)
- ZNF148 (zinc finger protein 148)
- ZNF443 (zinc finger protein 443)
- ZNF783 (zinc finger protein 783)
- ZNHIT3 (zinc finger HIT-type containing 3)
- ZNHIT6 (zinc finger HIT-type containing 6)
